Organism: Mus musculus (genes given as human orthologs)
Source: ChEA3 benchmark signatures
Content: genes that go up after a single transcription factor is knocked out, knocked down or overexpressed (GEO study)

Genes (322):
AADAC, ACP5, ADAM8, ADCYAP1, ADGRE1, ADORA1, ADORA3, ADTRP, AGR2, AHNAK2, AHSP, ALOX15, ALOX5, ALOX5AP, ANGPTL1, APOBR, AQP3, AQP9, AREG, ARG1, ARG2, ARPP21, ASB11, ATP6V0D2, AURKB,
B3GNT7, BATF3, BCAN, BCL2L15, BIRC5, BST1, C1QA, C1QC, C2, C3, C3AR1, C4B, C6, CACNA1F, CALCR, CAPN9, CCDC88B, CCL11, CCL17, CCL22, CCL24, CCL3, CCL7, CCL8, CCR1,
CCR2, CCR3, CCR5, CCR9, CD14, CD200R1, CD274, CD300LB, CD300LD, CD300LF, CD5L, CD68, CD8A, CD8B, CDCA8, CELSR1, CFI, CFP, CH25H, CHST13, CHST4, CIDEB, CIITA, CKMT1A, CLCA3P,
CLDN2, CLDN4, CLEC10A, CLEC5A, CLEC7A, CLU, COL6A5, CORIN, COTL1, CRYBG1, CSF2RBP1, CST7, CST9, CTSK, CTSL, CTSW, CXCL1, CXCL10, CXCL13, CXCL2, CXCL3, CXCL5, CXCR3, CXCR6, CYBB,
CYBRD1, CYTH4, DCLK1, DCSTAMP, DDX4, DLGAP5, DNASE1L3, DNTT, DOK2, DUOX1, DUOXA1, DYNLT5, EGR2, EMILIN2, EPX, EVI2B, F10, F5, F7, FBP1, FCER1G, FCGBP, FCGR2B, FCGR3A, FETUB,
FFAR2, FGR, FHAD1, FOLR2, FOXA3, FPR1, FXYD4, GATA1, GATM, GBP6, GDA, GDPD2, GFI1, GFI1B, GJA3, GPNMB, GPR35, GPR65, GPR68, GPX6, GREB1L, GUCA2A, GVINP1, GZMA, GZMB,
HCLS1, IL13, IL13RA2, IL1R2, IL1RN, IL2RB, IL31RA, IL33, IL33R, IL4, IL6, IRF7, ISG15, ITGAE, ITGAX, ITGB2, ITLN1, IVL, JCHAIN, KCNN4, KIF18B, KIF22, KLK10, KLRG1, KNG1,
LCN2, LCP2, LDHC, LEMD1, LILRB1, LILRB4, LIN28A, LPXN, LRCOL1, LRRN4, LTC4S, LYPD6B, MALT1, MAPKAPK3, ME1, MGAM, MISP, MLANA, MMP12, MOXD1, MPZL2, MPZL3, MSR1, MT1A, MUC5AC,
MUC5B, MUCL1, MYBPC2, MYBPH, MYO1F, MYO1G, NAALADL1, NCF1, NCF2, NCF4, NCKAP1L, NCR1, NFIL3, NFKBIE, NKG7, NLRC5, NSG2, NUF2, OAS2, OAS3, OASL, OCSTAMP, OLR1, ORM1, ORM2,
P2RX1, P2RY13, PADI2, PADI4, PBK, PDCD1, PDCD1LG2, PGLYRP1, PIGR, PKHD1, PKIB, PLA2G4C, PLA2G5, PLA2G7, PLD4, POLR3GL, PRG2, PRG3, PRG4, PRMT8, PRND, PRSS16, PRTN3, PSMB9, PSTPIP1,
PTCRA, PTGDS, RAB44, RAG1, RASD2, RETNLB, RGS1, RIMKLA, ROS1, RPRM, RRAGD, S100A4, SAA1, SAA2, SAA3P, SASH3, SCIN, SDF2L1, SELP, SELPLG, SEMA4A, SEPTIN3, SERPINA11, SERPINB2, SFN,
SIGLEC5, SLA, SLAMF7, SLAMF8, SLAMF9, SLC15A3, SLC16A6, SLC23A3, SLC26A4, SLC2A2, SLC30A2, SLC5A1, SLC5A9, SLC7A2, SLC7A8, SLPI, SPC24, SPI1, SPINK5, SPO11, SPP1, SPRR1A, STAC2, SYN1, TBATA,
TBXAS1, TFEC, TFF2, THBS4, THY1, TIFAB, TIMD4, TIMP1, TIPE2, TK1, TM4SF5, TMED6, TMEM213, TNFRSF18, TNFRSF9, TNFSF9, TRIM29, TYROBP, UBE2C, UHRF1, UPB1, ZBP1

Experiment: FOXA2 KO MOUSE GSE19204 CREEDSID GENE 2166 UP
